Organism: Homo sapiens
Source: Enrichr library LINCS L1000 Chem Pert
Set type: genes differentially expressed after treatment with a drug or compound
Resource: https://clue.io/

Up-regulated or higher (45):
LAMA2, HSD17B11, TRIB2, RGS4, ANXA1, TCTA, PLAAT4, IGF1R, OSBPL8, CXADR, CD44, ETV1, TLE4, CBR3, BCL6, PRKAR2B, INPP4B, GULP1, HBP1, PLAT, TMEM47, KCNJ2, SPDEF, SCGB2A1, MYLK,
SYT1, TFPI2, RGS5, TLR4, CITED2, GNAI1, TFPI, IRS2, CPM, CFH, PDGFRA, GJA1, LUM, DPYD, MAOB, CCNG2, IL6ST, ABLIM1, NEAT1, SPARC

Down-regulated or lower (18):
- MAP7 (microtubule associated protein 7)
- EREG (epiregulin)
- PAH (phenylalanine hydroxylase)
- RSL1D1 (ribosomal L1 domain containing 1)
- CXCL13 (C-X-C motif chemokine ligand 13)
- PRDX4 (peroxiredoxin 4)
- CXCL14 (C-X-C motif chemokine ligand 14)
- RAD51C (RAD51 paralog C)
- BHLHE40 (basic helix-loop-helix family member e40)
- AGT (angiotensinogen)
- NFE2L3 (NFE2 like bZIP transcription factor 3)
- RRS1 (regulator of ribosome synthesis 1)
- FGFR3 (fibroblast growth factor receptor 3)
- SPP1 (secreted phosphoprotein 1)
- PMM2 (phosphomannomutase 2)
- MRPS2 (mitochondrial ribosomal protein S2)
- FOLR1 (folate receptor alpha)
- CCL19 (C-C motif chemokine ligand 19)

Set: LJP006 HME1 3H-MK-2206-1.11
